Organism: Homo sapiens
Source: Enrichr library LINCS L1000 Chem Pert
Set type: genes differentially expressed after treatment with a drug or compound
Resource: https://clue.io/

Up-regulated or higher (64):
EGR1 FCGBP MXRA8 RND3 PEG10 KRT19 CA12 IGFBP2 TSPAN7 KDM3A PRAME FAS SCUBE2 IER3 IKBKE CDKN1B BNIP3L GNPTAB SINHCAF SORL1 AEBP1 RPS4Y1 GAS7 ATF3 MREG
RHOV RGS1 LGALS3BP EIF1AY NR3C1 DUSP6 DDX3Y INPP4B RGS10 FOS CORO1A MT1F MAOB WEE1 SNCA DHRS2 SPON1 HES1 TIPARP TARBP1 MXI1 GSDMB ITM2C ZNF217 GAS1
DDIT4 MMP11 CEMIP2 SPRY2 SFRP4 IGHMBP2 ZMYND8 MLLT11 SERPINF1 WASL CDH1 NEDD9 ITM2A RARRES2

Down-regulated or lower (85):
- AGR2 (anterior gradient 2, protein disulphide isomerase family member)
- AMD1 (adenosylmethionine decarboxylase 1)
- APLP2 (amyloid beta precursor like protein 2)
- AZGP1 (alpha-2-glycoprotein 1, zinc-binding)
- BEX1 (brain expressed X-linked 1)
- BMP6 (bone morphogenetic protein 6)
- CALML5 (calmodulin like 5)
- CARD10 (caspase recruitment domain family member 10)
- CAV1 (caveolin 1)
- CAV2 (caveolin 2)
- CCL18 (C-C motif chemokine ligand 18)
- CDC25B (cell division cycle 25B)
- CEACAM5 (CEA cell adhesion molecule 5)
- CEACAM6 (CEA cell adhesion molecule 6)
- CLDN10 (claudin 10)
- CLIC3 (CLIC family member 3)
- COL4A2 (collagen type IV alpha 2 chain)
- CRYAB (crystallin alpha B)
- CSF2RB (colony stimulating factor 2 receptor subunit beta)
- CXCL11 (C-X-C motif chemokine ligand 11)
- CXCL5 (C-X-C motif chemokine ligand 5)
- CXCL8 (C-X-C motif chemokine ligand 8)
- DACH1 (dachshund family transcription factor 1)
- DHCR24 (24-dehydrocholesterol reductase)
- DKK1 (dickkopf Wnt signaling pathway inhibitor 1)
- DMBT1 (deleted in malignant brain tumors 1)
- ENPP2 (ectonucleotide pyrophosphatase/phosphodiesterase 2)
- EPAS1 (endothelial PAS domain protein 1)
- EREG (epiregulin)
- FABP4 (fatty acid binding protein 4)
- FCGR3B (Fc gamma receptor IIIb)
- FGF13 (fibroblast growth factor 13)
- FKBP14 (FKBP prolyl isomerase 14)
- FUCA1 (alpha-L-fucosidase 1)
- FYN (FYN proto-oncogene, Src family tyrosine kinase)
- GNAI1 (G protein subunit alpha i1)
- GZMB (granzyme B)
- HSPA1A (heat shock protein family A (Hsp70) member 1A)
- IDO1 (indoleamine 2,3-dioxygenase 1)
- KCNJ16 (potassium inwardly rectifying channel subfamily J member 16)
- LYN (LYN proto-oncogene, Src family tyrosine kinase)
- MAFB (MAF bZIP transcription factor B)
- MUC5B (mucin 5B, oligomeric mucus/gel-forming)
- MYBL1 (MYB proto-oncogene like 1)
- MYLK (myosin light chain kinase)
- NCK1 (NCK adaptor protein 1)
- NEFH (neurofilament heavy chain)
- NEFL (neurofilament light chain)
- NFE2L3 (NFE2 like bZIP transcription factor 3)
- NPR3 (natriuretic peptide receptor 3)
- NRP1 (neuropilin 1)
- ODC1 (ornithine decarboxylase 1)
- PCP4 (Purkinje cell protein 4)
- PHLDA2 (pleckstrin homology like domain family A member 2)
- PLAAT3 (phospholipase A and acyltransferase 3)
- PRF1 (perforin 1)
- PRKACB (protein kinase cAMP-activated catalytic subunit beta)
- PSMB8 (proteasome 20S subunit beta 8)
- PTGS2 (prostaglandin-endoperoxide synthase 2)
- PTPRN2 (protein tyrosine phosphatase receptor type N2)
- PYGB (glycogen phosphorylase B)
- RAB23 (RAB23, member RAS oncogene family)
- RAD51C (RAD51 paralog C)
- RARRES1 (retinoic acid receptor responder 1)
- S100A8 (S100 calcium binding protein A8)
- S100P (S100 calcium binding protein P)
- SEL1L3 (SEL1L family member 3)
- SELENOP (selenoprotein P)
- SERPINB6 (serpin family B member 6)
- SFN (stratifin)
- SNAP25 (synaptosome associated protein 25)
- SORBS2 (sorbin and SH3 domain containing 2)
- SOX9 (SRY-box transcription factor 9)
- SRGN (serglycin)
- TCN1 (transcobalamin 1)
- TFPI (tissue factor pathway inhibitor)
- TGM2 (transglutaminase 2)
- TLR4 (toll like receptor 4)
- TMC5 (transmembrane channel like 5)
- TSPAN1 (tetraspanin 1)
- TSPAN8 (tetraspanin 8)
- WASF3 (WASP family member 3)
- XIST (X inactive specific transcript)
- ZEB2 (zinc finger E-box binding homeobox 2)
- ZFP36L2 (ZFP36 like 2 zinc finger CCCH-type)

Gene set: LJP005 MCF7 3H-linsitinib-3.33
